BRD-A13122391_16-HYDROXYTRIPTOLIDE_SW620_6.0_h_0.08_um
Homo sapiens, Harmonizome dataset LINCS L1000 CMAP Signatures of Differentially Expressed Genes for Small Molecules

Set type: small molecule perturbation
Association: gene-small molecule associations by differential expression of gene following small molecule perturbation
Measurement: gene expression by L1000 assay

Increased expression (93):
- TST (thiosulfate sulfurtransferase)
- CNN1 (calponin 1)
- STC1 (stanniocalcin 1)
- TCEAL9 (transcription elongation factor A like 9)
- OXCT1 (3-oxoacid CoA-transferase 1)
- ATP6V1G1 (ATPase H+ transporting V1 subunit G1)
- SERPINE2 (serpin family E member 2)
- SH3BGR (SH3 domain binding glutamate rich protein)
- TAF10 (TATA-box binding protein associated factor 10)
- PHYH (phytanoyl-CoA 2-hydroxylase)
- CD24 (CD24 molecule)
- GSTM3 (glutathione S-transferase mu 3)
- CSRP2 (cysteine and glycine rich protein 2)
- MLF1 (myeloid leukemia factor 1)
- LAMP3 (lysosome associated membrane protein 3)
- DSP (desmoplakin)
- S100A8 (S100 calcium binding protein A8)
- CST6 (cystatin E/M)
- 1060P11.3
- BSG (basigin (Ok blood group))
- MDFIC (MyoD family inhibitor domain containing)
- HMGN5 (high mobility group nucleosome binding domain 5)
- SDC2 (syndecan 2)
- NID2 (nidogen 2)
- G3BP1 (G3BP stress granule assembly factor 1)
- IL2RG (interleukin 2 receptor subunit gamma)
- FUCA1 (alpha-L-fucosidase 1)
- SLC67A1 (solute carrier family 67 member 1)
- HOXC6 (homeobox C6)
- MEF2C (myocyte enhancer factor 2C)
- NISCH (nischarin)
- CCL13 (C-C motif chemokine ligand 13)
- ANXA5 (annexin A5)
- COX6C (cytochrome c oxidase subunit 6C)
- CPT1A (carnitine palmitoyltransferase 1A)
- FNBP1 (formin binding protein 1)
- FHL1 (four and a half LIM domains 1)
- PALLD (palladin, cytoskeletal associated protein)
- MAP1LC3B (microtubule associated protein 1 light chain 3 beta)
- THBS2 (thrombospondin 2)
- IGF1 (insulin like growth factor 1)
- RARRES1 (retinoic acid receptor responder 1)
- SOAT1 (sterol O-acyltransferase 1)
- UBE3B (ubiquitin protein ligase E3B)
- PLA2G2A (phospholipase A2 group IIA)
- PLGRKT (plasminogen receptor with a C-terminal lysine)
- HLA-DQB1 (major histocompatibility complex, class II, DQ beta 1)
- NQO2 (N-ribosyldihydronicotinamide:quinone dehydrogenase 2)
- GHITM (growth hormone inducible transmembrane protein)
- MYBPC1 (myosin binding protein C1)
- TPM2 (tropomyosin 2)
- NPY (neuropeptide Y)
- S100A9 (S100 calcium binding protein A9)
- COMP (cartilage oligomeric matrix protein)
- GSN (gelsolin)
- ANKRD10 (ankyrin repeat domain 10)
- AKR7A2 (aldo-keto reductase family 7 member A2)
- GOLGA8B (golgin A8 family member B)
- NT5E (5'-nucleotidase ecto)
- PLAT (plasminogen activator, tissue type)
- TSPYL5 (TSPY like 5)
- SMCO4 (single-pass membrane protein with coiled-coil domains 4)
- CKM (creatine kinase, M-type)
- ICAM3 (intercellular adhesion molecule 3)
- ADAMTS1 (ADAM metallopeptidase with thrombospondin type 1 motif 1)
- COL3A1 (collagen type III alpha 1 chain)
- STEAP1 (STEAP family member 1)
- SERPINB9 (serpin family B member 9)
- NAP1L3 (nucleosome assembly protein 1 like 3)
- EDNRA (endothelin receptor type A)
- HLA-DQA1 (major histocompatibility complex, class II, DQ alpha 1)
- HERC5 (HECT and RLD domain containing E3 ubiquitin protein ligase 5)
- DEGS1 (delta 4-desaturase, sphingolipid 1)
- CCDC92 (coiled-coil domain containing 92)
- HOXC10 (homeobox C10)
- HACD2 (3-hydroxyacyl-CoA dehydratase 2)
- ZNF451 (zinc finger protein 451)
- PLAAT3 (phospholipase A and acyltransferase 3)
- TCAF1 (TRPM8 channel associated factor 1)
- CALD1 (caldesmon 1)
- VWA5A (von Willebrand factor A domain containing 5A)
- UCHL3 (ubiquitin C-terminal hydrolase L3)
- ATMIN (ATM interactor)
- GLS (glutaminase)
- CALM1 (calmodulin 1)
- SLC4A4 (solute carrier family 4 member 4)
- APOD (apolipoprotein D)
- UCP2 (uncoupling protein 2)
- SYNM (synemin)
- CYP1B1 (cytochrome P450 family 1 subfamily B member 1)
- KCTD5 (potassium channel tetramerization domain containing 5)
- NEB (nebulin)
- S100A13 (S100 calcium binding protein A13)

Decreased expression (63):
AMOTL2 B3GNT1 BAMBI CDCA4 CEBPB CES1 CHI3L1 COPS7A CXCL8 DNAJB1 EIF5 FBL FHL2 FOSL1 GABPB1 GALNT6 GRIA2 GRWD1 HAL HEY1 HSPA8 ID1 IGF2BP3 JMJD6 KAZN
KLHL9 KRT23 LOC100505650 MAFF MCL1 MSLN MYC NXT1 ORM1 PCGF1 PDGFA PLK2 PMM2 POLR1D POU2AF1 PTX3 RGCC RGS1 RHOB RPL31 RPL37A SLC11A2 SLC5A3 SMNDC1 SOX4
SPARC TAF1D TGFBI TMT1A TNS3 TRD TSC22D1 TSC22D2 TXLNA UCK2 VTCN1 ZFP36L2 ZNF410
